CD164L2
Homo sapiens, CM4AI KOLF21J CRISPRi Gene Perturbation Atlas, Harmonizome

Up-regulated genes (202):
PTPRE, SPN, ACSM4, LY6K, KCNV1, SBK3, PROP1, CDKN2A, MT1A, NPIPA8, LHFPL7, SLC66A3, HORMAD1, PSIP1, ANKRD2, AQP7, TFAP2A, RPL24, IKBKE, MYBPC3, SPATA31G1, TRIM63, TYROBP, CPSF4L, LMOD1,
CGB1, SWT1, AMBN, DENND1A, C4orf51, OVCH1, ZNF467, SLC36A2, BLNK, POU2AF1, FAM177B, FCGR2B, TYRP1, SLFN14, CFAP184, ZNF442, OR10A6, GH1, ZBED4, FAAH2, ZAR1, SH2D1B, TRIM7, TRPC7, DNTT,
ADRB3, IGDCC3, SMLR1, DRD1, FIGLA, VWF, CLEC2A, AHSG, SIX4, BBOF1, RBMXL2, UGT2A1, LAX1, NHLH2, ABCB7, SMARCAD1, SFXN3, CPEB1, SLC45A2, BCL2, WDFY4, CRTAM, BLTP1, RGPD3, ANKS4B,
GPX5, BHLHE22, CALML6, SCIN, THSD1, IGF2, CHRM4, PIH1D2, TNFRSF13B, FOXH1, CERS4, OR9A4, CRYGA, ESAM, CLDN34, PCDHB14, FGF10, FOXI3, TRH, NFKB1, OTUD6A, KCNE4, TMEM255A, SAMD7, TGM5,
COMP, VPS37C, CIB4, ZMYM4, C2CD4A, NOM1, GSDMA, USP17L2, ADRB1, EDAR, ACKR2, RASSF5, NUGGC, SIGLEC7, DACT3, ACVRL1, XCR1, UBQLNL, GDF6, MEPE, FOLH1, TRIM49B, HCRTR2, SLC25A38, CCDC87,
TUBA3D, BTBD9, C1orf141, LOC124906892, ICE2, SPMAP1, OR2A1, LOC122319696, TRIM50, ABHD15, P4HTM, RNF25, PCDHGA12, KRTAP6-1, LAMB4, ZNF700, USP42, LONRF3, NEU4, GOLGA8M, KCNC4, CDH22, PGPEP1L, GK, TNFSF18,
GLT1D1, C8orf58, CYBB, SPO11, ELAVL4, ADORA3, HK3, NUTM2B, BEGAIN, ITGBL1, PIWIL1, DNAAF6, LRRD1, SFT2D1, SCNN1G, RETNLB, REXO5, ERICH4, HUNK, FBXL7, ANKK1, ERICH6B, NR0B1, HGS, LEPROTL1,
OSBPL7, LY6S, OR51A7, PLPP7, DDN, DMBX1, ACR, TAS1R1, CORO2A, SMO, NPAS4, PAX6, CRMP1, HTR3C, CLEC3A, GJE1, SPEF1, MAGEA2, FAM9B, CACNA1S, PTH1R, RASSF9, PLA2G1B, TBP, AMIGO3,
SUPT16H, SPATA1
